Benztropine (mesylate)_H4
Homo sapiens, Harmonizome dataset Tahoe Therapeutics Tahoe 100M Perturbation Atlas

Benztropine (mesylate) perturbation in H4 cell line (Tahoe Therapeutics)

Set type: drug perturbation
Association: gene-drug perturbation associations by differential expression of gene following drug perturbation
Measurement: gene expression by RNA-seq

Increased expression (100):
IGFBP3 GAPDH NAMPT GBE1 VEGFA PABPC1 STC1 DGKD HSP90AB1 SERPINE1 TXNIP KYNU NFE2L1 ELL2 PLOD2 FTH1 MT1X P4HB NDRG1 TNFRSF10B WWTR1 ATXN1 NABP1 FAM13A MSN
P4HA1 FLNA SHB EIF4G2 METTL15 NOTCH2 GFPT2 HELZ STK17B SLC6A6 EGR1 SLC2A1 AKAP9 EEF1A1 IMMP2L ANKRD12 ANKRD11 SLC7A5 GOLGB1 ITGA2 LPP PRELID2 TM9SF4 UNC5B APLP2
NR3C1 EEF2 MYH9 HSPA8 RNMT STK17A SPRED1 ANK2 CALN1 ATP13A3 YBX3 STXBP1 LOC112694756 CCPG1 HIVEP2 MDM2 KTN1 NPM1 TPM3 SLC2A3 NCOA7 LRRC49 MAGI2 WDPCP ARRDC3
CD44 FTL MNAT1 PDCD4 MEF2A TSC22D1 ANKRD17 ABLIM3 RPL28 RNF220 N4BP2L2 PCBP3 ZC3H12B SMAD3 ACTN1 VPS13B MAML2 HIF1A SUCO ADAM17 RHBDF2 ELP2 CLU DPYSL2 JAK1

Decreased expression (100):
- COL6A3 (collagen type VI alpha 3 chain)
- TMSB10 (thymosin beta 10)
- FN1 (fibronectin 1)
- ZC3HAV1 (zinc finger CCCH-type containing, antiviral 1)
- VIM (vimentin)
- NALF1 (NALCN channel auxiliary factor 1)
- GRB10 (growth factor receptor bound protein 10)
- SEMA5A (semaphorin 5A)
- SEMA3A (semaphorin 3A)
- EXT1 (exostosin glycosyltransferase 1)
- HSP90B1 (heat shock protein 90 beta family member 1)
- HSPA5 (heat shock protein family A (Hsp70) member 5)
- TRIO (trio Rho guanine nucleotide exchange factor)
- HLA-B (major histocompatibility complex, class I, B)
- PTMA (prothymosin alpha)
- TPM4 (tropomyosin 4)
- LDHA (lactate dehydrogenase A)
- PRSS23 (serine protease 23)
- DST (dystonin)
- PGK1 (phosphoglycerate kinase 1)
- ASPH (aspartate beta-hydroxylase)
- B2M (beta-2-microglobulin)
- LOX (lysyl oxidase)
- ANTXR2 (ANTXR cell adhesion molecule 2)
- MKI67 (marker of proliferation Ki-67)
- INHBA (inhibin subunit beta A)
- EGFR (epidermal growth factor receptor)
- FSTL1 (follistatin like 1)
- GNAS (GNAS complex locus)
- TGFBI (transforming growth factor beta induced)
- IFIT3 (interferon induced protein with tetratricopeptide repeats 3)
- PTK2 (protein tyrosine kinase 2)
- NLGN1 (neuroligin 1)
- VDAC1 (voltage dependent anion channel 1)
- TPT1 (tumor protein, translationally-controlled 1)
- LMAN1 (lectin, mannose binding 1)
- NAV1 (neuron navigator 1)
- SDK1 (sidekick cell adhesion molecule 1)
- KCNQ5 (potassium voltage-gated channel subfamily Q member 5)
- HIPK2 (homeodomain interacting protein kinase 2)
- WSB1 (WD repeat and SOCS box containing 1)
- RPS6 (ribosomal protein S6)
- GNB1 (G protein subunit beta 1)
- HYCC1 (hyccin PI4KA lipid kinase complex subunit 1)
- CLMP (CXADR like cell adhesion molecule)
- COL5A2 (collagen type V alpha 2 chain)
- PTPRK (protein tyrosine phosphatase receptor type K)
- PMAIP1 (phorbol-12-myristate-13-acetate-induced protein 1)
- TEAD1 (TEA domain transcription factor 1)
- RAB7A (RAB7A, member RAS oncogene family)
- TIMP1 (TIMP metallopeptidase inhibitor 1)
- RIGI (RNA sensor RIG-I)
- KCNMA1 (potassium calcium-activated channel subfamily M alpha 1)
- CENPF (centromere protein F)
- FAM20C (FAM20C golgi associated secretory pathway kinase)
- DTNA (dystrobrevin alpha)
- TENM3 (teneurin transmembrane protein 3)
- RRBP1 (ribosome binding protein 1)
- HS6ST3 (heparan sulfate 6-O-sulfotransferase 3)
- TTC3 (tetratricopeptide repeat domain 3)
- MMP12 (matrix metallopeptidase 12)
- CCND1 (cyclin D1)
- IQCJ-SCHIP1 (IQCJ-SCHIP1 readthrough)
- CALM2 (calmodulin 2)
- ZFAND3 (zinc finger AN1-type containing 3)
- ZNF804A (zinc finger protein 804A)
- SCMH1 (Scm polycomb group protein homolog 1)
- TUBB (tubulin beta class I)
- NAV3 (neuron navigator 3)
- TIMP3 (TIMP metallopeptidase inhibitor 3)
- TAS2R14 (taste 2 receptor member 14)
- COL5A1 (collagen type V alpha 1 chain)
- NEDD4 (NEDD4 E3 ubiquitin protein ligase)
- GNG12 (G protein subunit gamma 12)
- PXDN (peroxidasin)
- SMURF2 (SMAD specific E3 ubiquitin protein ligase 2)
- ANXA2 (annexin A2)
- USP34 (ubiquitin specific peptidase 34)
- GLG1 (golgi glycoprotein 1)
- ARHGAP24 (Rho GTPase activating protein 24)
- IFIT2 (interferon induced protein with tetratricopeptide repeats 2)
- S100A6 (S100 calcium binding protein A6)
- RPL27A (ribosomal protein L27a)
- SRGAP1 (SLIT-ROBO Rho GTPase activating protein 1)
- HILPDA (hypoxia inducible lipid droplet associated)
- HDLBP (high density lipoprotein binding protein)
- OXR1 (oxidation resistance 1)
- DDX17 (DEAD-box helicase 17)
- TUBA1B (tubulin alpha 1b)
- IGF2 (insulin like growth factor 2)
- RAD21 (RAD21 cohesin complex component)
- HNRNPU (heterogeneous nuclear ribonucleoprotein U)
- P4HA2 (prolyl 4-hydroxylase subunit alpha 2)
- RPS6KC1 (ribosomal protein S6 kinase C1)
- DDX60 (DExD/H-box helicase 60)
- TPI1 (triosephosphate isomerase 1)
- NF1 (neurofibromin 1)
- LMNA (lamin A/C)
- CHCHD2 (coiled-coil-helix-coiled-coil-helix domain containing 2)
- SEPTIN7 (septin 7)
